Organism: Homo sapiens
Source: Enrichr library LINCS L1000 Chem Pert Consensus Sigs
Set type: genes differentially expressed after treatment with a drug or compound
Resource: https://maayanlab.cloud/sigcom-lincs/#/Download

Up-regulated or higher (248):
A2M, ACAT2, ACOT9, ACSL3, ACSL4, ADA2, ADD3, ADGRF5, ADGRL4, AK4, AKAP12, ALB, ALDH1A2, ALDH1A3, ALPK3, ANGPT2, APOC2, AQP1, ARHGAP29, ARHGDIB, ARHGEF3, ARHGEF6, ARMCX2, ARMCX6, ASRGL1,
BET1, BHLHE41, BST2, C1QL1, C3, C7, CA12, CALR, CARD10, CASP10, CASP2, CCL20, CD93, CDC42, CDC42SE1, CES1, CFB, CFI, CGA, CHRDL1, CHST15, CHSY1, CILP, CKLF, CLDN10,
CLEC2B, CLIC5, COL5A1, COX7B, CP, CPNE1, CPS1, CREB3L2, CRK, CRYBG3, CSRP2, CX3CR1, CXCL14, CYB561, CYBA, CYTL1, DAPK1, DCHS1, DEFB1, DERL2, DHRS2, DHRS3, DHRS9, DMBT1, DOCK4,
DOK5, DPYD, EFEMP1, EFNA1, EIF5A, EIF5B, ELK3, ERG, EVI2A, F2R, F3, FABP4, FABP5, FASTKD3, FBN2, FGFR3, FJX1, FLT1, FN1, FRMD4B, G0S2, GAL, GALNT6, GIMAP4, GIMAP6,
GNAS, GOLGA8H, GPC3, GPRC5B, GPX1, GPX3, HEATR1, HIP1, HMG20B, HNMT, HOOK2, HOXB6, HOXC10, HOXD1, HP, HRH1, ICAM2, ID1, IFI16, IGF2BP3, IQGAP2, ITGA6, KCNJ16, KCNQ1, KCTD12,
KLF7, KLK10, KLK11, LAGE3, LAPTM5, LCN2, LDB2, LGALS1, LMO2, LPAR6, LPL, LRRC17, LSM7, LST1, LYPD1, LYRM1, MAFB, MAGEA3, MAGEA6, MALT1, MECOM, MET, METTL5, MEX3D, MFNG,
MFSD12, MGLL, MMD, MMP7, MN1, MNT, MPZL2, MRPS16, MS4A4A, MSN, MSR1, MT1E, MUC16, MXRA5, MYB, MYOF, NAT1, NFIB, NPR1, NPTX2, NR2F1, NRN1, NUP93, NYNRIN, OLFM1,
ORM1, ORMDL2, OSMR, PALMD, PDE9A, PDZD2, PLA2G2A, PLAAT4, PLIN1, PLIN3, PLK1, PLPBP, PODXL, PRIM1, PROS1, PRSS21, PSMG1, RAMP1, RBKS, RBM34, RDX, RGCC, RGL1, RGS5, RNF167,
RPA3, RPL36, RPS27L, SC5D, SCD, SEL1L3, SELPLG, SEMA3F, SERPINA3, SERPINB6, SGCB, SKP1, SLA, SLC1A3, SLC7A8, SLPI, SPARCL1, SPINK1, SPINK2, SPON1, SSR3, SSR4, ST6GAL1, ST6GALNAC5, TAF10,
TCEAL9, TCF12, TFPI2, TGM2, THBS1, THBS4, THYN1, TIE1, TMPRSS3, TMT1A, TPRKB, TRIM24, TSPAN12, TSPAN3, TXNDC9, VNN1, VTCN1, VWA5A, VWF, WFDC2, WWC1, ZBED2, ZCCHC24

Down-regulated or lower (247):
ACOT7, AGTR1, AKT1, ALDH2, ANKRD46, APMAP, APOD, AQP3, ARG1, ASNS, ATP6V1B2, AUTS2, BANK1, BASP1, CALML3, CALML5, CAPN9, CBX7, CCKBR, CCL19, CCL2, CCL21, CCN3, CCNB1, CCNB1IP1,
CCNG2, CCR7, CD3E, CD40, CD72, CD79A, CD8A, CDC25B, CEACAM5, CEACAM6, CHMP7, CKS2, CLC, CLIC3, CLTB, CPA3, CRISP3, CST3, CST7, CSTA, CTSB, CXCL12, CXCL13, CXCL5, CYP11A1,
CYP26B1, DDIT4, DNAJA1, DNAJA3, DNAJB14, DOCK10, DPYSL2, DRAM1, DSC1, DSG1, DSP, DSTN, DUSP1, DUSP5, E2F2, EBNA1BP2, EGR3, ELANE, ENO1, ENO2, ENPP2, ENTPD4, EPB41L2, F13A1, FADS2,
FAM13A, FAXDC2, FCER1A, FCMR, FDXR, FGF13, FLG, FMO5, GCH1, GEM, GHR, GLS2, GNLY, GPI, GPM6B, GREM1, GRIA2, GZMB, HBB, HBD, HLA-DQA1, HNRNPH3, HPGD, HSPA6, IFI27,
IL32, IL6, IMPA2, INHBA, IRX5, ISG20, ITK, JAK2, KAT2B, KCNE4, KCNK3, KLF4, KLRF1, KRT1, KRT13, KRT15, KRT16, KRT5, KRT6A, KRT6B, KRT7, KRT81, LCK, LGR4, LMO3,
LSM5, LXN, LY6D, LY6E, LYPD3, MAF, MANSC1, MAP1LC3B, MAP3K5, MAP7, MARCKSL1, MB, MFAP3L, MICAL2, MICAL3, MLPH, MMP12, MMP9, MNDA, MS4A1, MS4A3, MSMB, MYO1B, NAMPT, NEBL,
NFASC, NFKBIB, NKX2-1, NOL3, NR2F6, OBSL1, ODC1, P2RY14, P3H2, PARM1, PATJ, PAX5, PCNA, PCP4, PDZRN3, PERP, PFKP, PHYH, PKP1, PLA2G4C, PLCB4, PLOD2, PMP22, PPIB, PRF1,
PRP4K, PRSS3, PRUNE2, PSAP, PUF60, PYGB, QPCT, RANBP1, RCAN1, RELB, RFC3, RUBCNL, RUNDC3B, S100A10, S100A14, S100P, SELENBP1, SERPINB4, SERPINB5, SERPINI1, SH3YL1, SHMT2, SIAH2, SIK1, SLC24A3,
SLC27A2, SLC38A2, SLC39A14, SLURP1, SMPDL3A, SOX9, SPAG6, SPIB, SPINT2, SRD5A1, STK38L, STUB1, SYTL2, TAC1, TACC2, TBX3, TCL1A, TCN1, TENT5A, TESK1, TFRC, TGFBI, TGIF1, TM7SF2, TMEM131L,
TMEM158, TMX4, TNIP1, TP63, TPD52L1, TPK1, TRIM22, TSC22D1, TSPAN4, TSPYL5, TYMP, TYMS, UST, VCAM1, VEGFA, VGLL4, VLDLR, WSB2, YWHAQ, ZFAND5, ZNF331, ZNF750

Gene set: Aminohippuric-Acid
